Gene list: PDHB
Organism: Homo sapiens
Source: Harmonizome dataset CM4AI KOLF21J CRISPRi Gene Perturbation Atlas
Set type: gene perturbation
Association: gene-gene perturbation associations by differential expression of gene A following perturbation of gene B
Measurement: gene expression by RNA-seq
pyruvate dehydrogenase (lipoamide) beta. The pyruvate dehydrogenase (PDH) complex is a nuclear-encoded mitochondrial multienzyme complex that catalyzes the overall conversion of pyruvate to acetyl-CoA and carbon dioxide, and provides the primary link between glycolysis and the tricarboxylic acid (TCA) cycle. The PDH complex is composed of multiple copies of three enzymatic components: pyruvate dehydrogenase (E1), dihydrolipoamide acetyltransferase (E2) and lipoamide dehydrogenase (E3). The E1 enzyme is a heterotetramer of two alpha and two beta subunits. This gene encodes the E1 beta subunit. Mutations in this gene are associated with pyruvate dehydrogenase E1-beta deficiency. Alternatively spliced transcript variants have been found for this gene. [provided by RefSeq, Mar 2012] (NCBI Entrez Gene Database, 5162)

Increased expression (212):
KLHL34, TNFAIP6, TCAF2, APOBEC3A, HRH1, UCP3, BMP5, TMEM151A, POTEJ, NANOS3, IGFL3, PLEKHS1, HS3ST6, TFPI, OAS3, ETNPPL, GUCY2F, CD28, S100A1, CD8B2, PLPP4, SH2D1A, SPMAP2L, ITIH6, FAM161B,
PTGFRN, LRRC61, MUC20, TAS2R10, OR2AG2, GYPB, SLC26A1, WDR87, ZNF503, SLC5A7, SPAM1, CELF6, PLIN1, OR13C4, GNAT3, TMEM72, TRIM77, KCNE2, NEU4, CPB1, CXorf65, CRB1, FGL2, RLN3, NEUROG3,
SERPINA12, SRMS, NTRK2, ELOVL3, BMP10, SPI1, MYH6, PROP1, GBP6, TOMT, GARIN1A, DNAAF6, AKAIN1, ZNF593OS, OOSP4B, NHERF4, NOTCH2NLB, LRRC8C-DT, ZNF606-AS1, EPCIP, ABCC12, ASB9, GC, ZNF98, PRB1,
FAM153A, VPS45, TRIM63, OR7C1, SLPI, LDHAL6B, TACSTD2, GJD4, UTS2, TARM1, TAS1R2, LRRC72, PNPLA1, ABCB11, REP15, CIMIP2C, ZNF599, LRTM2, AKR7A3, MR1, PSG3, OLR1, MYF6, PCDHGB5, APOH,
NUTM2A, LYPD8, CSF1R, RIPK3, PGR, OR4D2, RGSL1, SIRPG, TBX2, NPBWR1, HMGCS2, GOLGA6B, DRD5, TAS2R50, TG, S100Z, HHLA2, EPHA5, B4GALNT1, LY6G5C, SERPINB7, CCDC87, TAS2R41, TWIST1, CFH,
GSDMC, MMP13, C17orf78, GGN, NLRP5, GOLGA8O, ERAP2, THSD1, SERPINB3, APOA5, AIRE, MAS1, LMX1A, SLC36A3, IL18R1, TGM7, SPAG8, ALDH3A1, SEMA3G, PTGER4, TMEM86B, TULP2, CELA2B, HSD17B1, ZBTB37,
RAD21, ADAMTS9, COL24A1, CTNNA1, SAMD14, KIF1A, PIP5K1B, FSTL1, SLC4A5, PPA2, AKAP19, KIF21A, KCNMB2, PCP4L1, BMAL1, CD160, ORAI1, CDC42EP1, COL5A3, CSGALNACT2, MTFP1, DZANK1, WDR53, SEMA3F, CEP192,
NSD3, CIART, RRAGA, ARID4B, DPP6, COX7A2L, GLUL, GPR19, CCDC71, TESC, LCMT1, ZNF668, DENND5A, IFT20, ELF3, DHX58, DDX39A, PPCDC, CS, RELT, TOM1L1, ZNG1F, GUCY2D, OR56A1, CAMSAP2,
TMEM128, ZNF493, CERS6, PML, TOP1MT, FERRY3, LRIG2, STT3A, ADAMTS19, MOGS, PPFIA2, TPM3

Decreased expression (115):
- ARL9 (ARF like GTPase 9)
- FCGBP (Fc gamma binding protein)
- PDHB (pyruvate dehydrogenase E1 subunit beta)
- SERPINI2 (serpin family I member 2)
- TRAF3IP3 (TRAF3 interacting protein 3)
- C2orf72 (chromosome 2 open reading frame 72)
- ABCA13 (ATP binding cassette subfamily A member 13)
- CXCL14 (C-X-C motif chemokine ligand 14)
- GGACT (gamma-glutamylamine cyclotransferase)
- CPZ (carboxypeptidase Z)
- LRRC8E (leucine rich repeat containing 8 VRAC subunit E)
- ARHGEF1 (Rho guanine nucleotide exchange factor 1)
- SPATA16 (spermatogenesis associated 16)
- JADE1 (jade family PHD finger 1)
- LRRC39 (leucine rich repeat containing 39)
- TMEM253 (transmembrane protein 253)
- CLCN2 (chloride voltage-gated channel 2)
- DYNC2I2 (dynein 2 intermediate chain 2)
- AEBP1 (AE binding protein 1)
- ZNF155 (zinc finger protein 155)
- RND3 (Rho family GTPase 3)
- PFDN1 (prefoldin subunit 1)
- CDHR4 (cadherin related family member 4)
- PLA2G5 (phospholipase A2 group V)
- ATP13A4 (ATPase 13A4)
- SLCO1C1 (solute carrier organic anion transporter family member 1C1)
- SLC16A2 (solute carrier family 16 member 2)
- OVCH1 (ovochymase 1)
- BMP3 (bone morphogenetic protein 3)
- MEIS1 (Meis homeobox 1)
- STC2 (stanniocalcin 2)
- ROR2 (ROR family WNT receptor 2)
- AKR7L (aldo-keto reductase family 7 like (gene/pseudogene))
- ARMH2 (armadillo like helical domain containing 2)
- ZBTB46 (zinc finger and BTB domain containing 46)
- PEAK3 (PEAK family member 3)
- ARL5C (ARF like GTPase 5C)
- ALOXE3 (arachidonate epidermal lipoxygenase 3)
- FIMP1 (fertilization-influencing membrane protein 1)
- PAG1 (phosphoprotein membrane anchor with glycosphingolipid microdomains 1)
- CIMAP2 (ciliary microtubule associated protein 2)
- SLC6A13 (solute carrier family 6 member 13)
- PAPOLB (poly(A) polymerase beta)
- DLK2 (delta like non-canonical Notch ligand 2)
- AWAT1 (acyl-CoA wax alcohol acyltransferase 1)
- C6 (complement C6)
- FOSB (FosB proto-oncogene, AP-1 transcription factor subunit)
- PTGDR2 (prostaglandin D2 receptor 2)
- SLC22A15 (solute carrier family 22 member 15)
- SMARCD2 (SWI/SNF related BAF chromatin remodeling complex subunit D2)
- MSMP (microseminoprotein, prostate associated)
- IL32 (interleukin 32)
- DDX56 (DEAD-box helicase 56)
- CDKN2D (cyclin dependent kinase inhibitor 2D)
- EIF4ENIF1 (eukaryotic translation initiation factor 4E nuclear import factor 1)
- ATP5MF (ATP synthase membrane subunit f)
- NIPSNAP2 (nipsnap homolog 2)
- ABHD4 (abhydrolase domain containing 4, N-acyl phospholipase B)
- NAGPA (N-acetylglucosamine-1-phosphodiester alpha-N-acetylglucosaminidase)
- PRTFDC1 (phosphoribosyl transferase domain containing 1)
- TMEM140 (transmembrane protein 140)
- QRICH2 (glutamine rich 2)
- ZBTB22 (zinc finger and BTB domain containing 22)
- ALOX12B (arachidonate 12-lipoxygenase, 12R type)
- ARMC6 (armadillo repeat containing 6)
- TENT5C (terminal nucleotidyltransferase 5C)
- IPO13 (importin 13)
- TYRO3 (TYRO3 protein tyrosine kinase)
- ACP6 (acid phosphatase 6, lysophosphatidic)
- SREK1IP1 (SREK1 interacting protein 1)
- C12orf56 (chromosome 12 open reading frame 56)
- C8orf88 (chromosome 8 open reading frame 88)
- OARD1 (O-acyl-ADP-ribose deacylase 1)
- INO80 (INO80 complex ATPase subunit)
- SUGT1 (SGT1 assembly cochaperone of MIS12 kinetochore complex)
- RUSC1 (RUN and SH3 domain containing 1)
- RNF19B (ring finger protein 19B)
- ICOSLG (inducible T cell costimulator ligand)
- XBP1 (X-box binding protein 1)
- TUBGCP2 (tubulin gamma complex component 2)
- DCLK1 (doublecortin like kinase 1)
- ACAN (aggrecan)
- NPIPB15 (nuclear pore complex interacting protein family member B15)
- GBX1 (gastrulation brain homeobox 1)
- RC3H1 (ring finger and CCCH-type domains 1)
- BET1 (Bet1 golgi vesicular membrane trafficking protein)
- PALS2 (protein associated with LIN7 2, MAGUK p55 family member)
- CADM2 (cell adhesion molecule 2)
- ATP5MC3 (ATP synthase membrane subunit c locus 3)
- CLDND1 (claudin domain containing 1)
- GPA33 (glycoprotein A33)
- DPF1 (double PHD fingers 1)
- ABTB2 (ankyrin repeat and BTB domain containing 2)
- LYSMD2 (LysM domain containing 2)
- PIWIL4 (piwi like RNA-mediated gene silencing 4)
- LNX1 (ligand of numb-protein X 1)
- RASA4B (RAS p21 protein activator 4B)
- ARL10 (ARF like GTPase 10)
- RAI14 (retinoic acid induced 14)
- SMC2 (structural maintenance of chromosomes 2)
- CCNG2 (cyclin G2)
- PPIA (peptidylprolyl isomerase A)
- LGALS7B (galectin 7B)
- VWC2L (von Willebrand factor C domain containing 2 like)
- NDUFA3 (NADH:ubiquinone oxidoreductase subunit A3)
- ATF2 (activating transcription factor 2)
- ZNF268 (zinc finger protein 268)
- RAB2A (RAB2A, member RAS oncogene family)
- SIK1 (salt inducible kinase 1)
- ZNF789 (zinc finger protein 789)
- MOCS3 (molybdenum cofactor synthesis 3)
- CISD3 (CDGSH iron sulfur domain 3)
- TMEM106A (transmembrane protein 106A)
- H4C6 (H4 clustered histone 6)
- MEF2A (myocyte enhancer factor 2A)
